# BRD-K85853281_-666_A375_6.0_h_10.0_um

Organism: Homo sapiens
Source: Harmonizome dataset LINCS L1000 CMAP Signatures of Differentially Expressed Genes for Small Molecules
Set type: small molecule perturbation
Association: gene-small molecule associations by differential expression of gene following small molecule perturbation
Measurement: gene expression by L1000 assay

Increased expression (29):
- PRKACB (protein kinase cAMP-activated catalytic subunit beta)
- COL1A2 (collagen type I alpha 2 chain)
- AQP1 (aquaporin 1 (Colton blood group))
- MAOA (monoamine oxidase A)
- NUPR1 (nuclear protein 1, transcriptional regulator)
- VTCN1 (V-set domain containing T cell activation inhibitor 1)
- ALCAM (activated leukocyte cell adhesion molecule)
- TNS1 (tensin 1)
- COL3A1 (collagen type III alpha 1 chain)
- RBP1 (retinol binding protein 1)
- COL6A1 (collagen type VI alpha 1 chain)
- PRSS21 (serine protease 21)
- LTBP1 (latent transforming growth factor beta binding protein 1)
- AEBP1 (AE binding protein 1)
- SPINT2 (serine peptidase inhibitor, Kunitz type 2)
- IDH2 (isocitrate dehydrogenase (NADP(+)) 2)
- RARRES2 (retinoic acid receptor responder 2)
- CLDN3 (claudin 3)
- G0S2 (G0/G1 switch 2)
- IFT57 (intraflagellar transport 57)
- RGS10 (regulator of G protein signaling 10)
- EGFL6 (EGF like domain multiple 6)
- SEMA3C (semaphorin 3C)
- RRBP1 (ribosome binding protein 1)
- IGFBP2 (insulin like growth factor binding protein 2)
- VNN1 (vanin 1)
- NTS (neurotensin)
- ESR1 (estrogen receptor 1)
- CLU (clusterin)

Decreased expression (73):
- JMJD6 (jumonji domain containing 6, arginine demethylase and lysine hydroxylase)
- TLCD3A (TLC domain containing 3A)
- NRIP1 (nuclear receptor interacting protein 1)
- HSPA6 (heat shock protein family A (Hsp70) member 6)
- AMD1 (adenosylmethionine decarboxylase 1)
- TIMM9 (translocase of inner mitochondrial membrane 9)
- MAPK6 (mitogen-activated protein kinase 6)
- HSPH1 (heat shock protein family H (Hsp110) member 1)
- MARCKS (myristoylated alanine rich protein kinase C substrate)
- FASTKD5 (FASTK mitochondrial RNA regulator 5)
- TFB2M (transcription factor B2, mitochondrial)
- PDLIM4 (PDZ and LIM domain 4)
- FGF13 (fibroblast growth factor 13)
- BAG5 (BAG cochaperone 5)
- NUP62 (nucleoporin 62)
- SERPINB5 (serpin family B member 5)
- SPRY2 (sprouty RTK signaling antagonist 2)
- PARP2 (poly(ADP-ribose) polymerase 2)
- ETNK1 (ethanolamine kinase 1)
- TRIB2 (tribbles pseudokinase 2)
- MYC (MYC proto-oncogene, bHLH transcription factor)
- VGLL4 (vestigial like family member 4)
- HMGCS1 (3-hydroxy-3-methylglutaryl-CoA synthase 1)
- DUSP6 (dual specificity phosphatase 6)
- HNRNPA1 (heterogeneous nuclear ribonucleoprotein A1)
- CEBPB (CCAAT enhancer binding protein beta)
- CDC42EP4 (CDC42 effector protein 4)
- SOX9 (SRY-box transcription factor 9)
- S100P (S100 calcium binding protein P)
- ZFP36L2 (ZFP36 like 2 zinc finger CCCH-type)
- MAFF (MAF bZIP transcription factor F)
- FOXJ3 (forkhead box J3)
- NEDD9 (neural precursor cell expressed, developmentally down-regulated 9)
- ISG20L2 (interferon stimulated exonuclease gene 20 like 2)
- TLE1 (TLE family member 1, transcriptional corepressor)
- RPL36 (ribosomal protein L36)
- FN1 (fibronectin 1)
- PTX3 (pentraxin 3)
- LDLR (low density lipoprotein receptor)
- TAF1D (TATA-box binding protein associated factor, RNA polymerase I subunit D)
- BLCAP (BLCAP apoptosis inducing factor)
- KLHL21 (kelch like family member 21)
- PLK2 (polo like kinase 2)
- 1060P11.3
- RSL1D1 (ribosomal L1 domain containing 1)
- DDIT4 (DNA damage inducible transcript 4)
- DUSP4 (dual specificity phosphatase 4)
- SMAD3 (SMAD family member 3)
- TENT5A (terminal nucleotidyltransferase 5A)
- HSPA8 (heat shock protein family A (Hsp70) member 8)
- HOXA5 (homeobox A5)
- RHOB (ras homolog family member B)
- YTHDF1 (YTH N6-methyladenosine RNA binding protein F1)
- DNAJA1 (DnaJ heat shock protein family (Hsp40) member A1)
- GRWD1 (glutamate rich WD repeat containing 1)
- POLR1D (RNA polymerase I and III subunit D)
- MAT2A (methionine adenosyltransferase 2A)
- DNAJB1 (DnaJ heat shock protein family (Hsp40) member B1)
- COA1 (cytochrome c oxidase assembly factor 1)
- KRT14 (keratin 14)
- PTRH2 (peptidyl-tRNA hydrolase 2)
- RGS2 (regulator of G protein signaling 2)
- FOSL1 (FOS like 1, AP-1 transcription factor subunit)
- HOXA10 (homeobox A10)
- ACTN1 (actinin alpha 1)
- HSP90AA1 (heat shock protein 90 alpha family class A member 1)
- IER3 (immediate early response 3)
- CDC25A (cell division cycle 25A)
- IFI44L (interferon induced protein 44 like)
- IRS2 (insulin receptor substrate 2)
- HSPA1A (heat shock protein family A (Hsp70) member 1A)
- RRS1 (regulator of ribosome synthesis 1)
- TCN1 (transcobalamin 1)
